Organism: Homo sapiens
Source: CM4AI KOLF21J CRISPRi Gene Perturbation Atlas, Harmonizome

Up-regulated genes (238):
ACOT1, ADAD2, ADAM29, ADCYAP1, ADGRF5, AFP, AGTR1, ALG10B, ALPG, ANKRD62, APOD, APOH, ARHGDIB, ARSH, ART4, BACE1, BICRA, BLTP3A, BNIP5, BPIFA2, BSPH1, BSX, C1orf105, C1orf54, C7,
C7orf57, CA10, CABP7, CASK, CATIP, CCDC195, CD79A, CDC23, CDHR4, CFAP206, CGAS, CHURC1, CIB3, CLDN2, CLEC18C, CLXN, CNTF, COQ9, CREM, CRTC1, CRYBB2, CSNK2A2IP, CSTL1, CTF1, CTPS1,
CXorf65, CYBB, DBH, DDTL, DECR1, DENND6B, DHH, DIO3, DIXDC1, DLK1, DMTN, DNAJB12, DNAJB13, DNASE2B, DRD2, DSCAML1, DSPP, EDC3, EIF3K, ELOA2, EPN3, ERMN, ETV3L, FABP2, FAM178B,
FAM187B, FAM209B, FAM86B2, FBXW7, FCGR1A, FGFBP2, FMO5, FRK, GAL3ST2, GATA4, GBP6, GC, GIMAP4, GIPC3, GJA10, GLMP, GPALPP1, GPR150, GRIN2B, GTPBP4, H2BC21, H4C12, HAVCR1, HBZ, HMX1,
HNRNPK, HOMER2, HTD2, IGDCC3, IL12RB1, IL6, INKA2, INSRR, KANSL2, KCNA6, KCNH7, KDM2B, KIF1B, KLF1, KLHL30, KRT23, LDB3, LELP1, LHFPL7, LOC114841035, LOC122539214, LRRC31, LYZL4, LZTS2, MAG,
MDFIC2, MEF2B, MLC1, MRPL45, MS4A15, MS4A4E, MTMR4, MTNR1B, MUC22, MUC5B, MXD3, MYBBP1A, MYH4, MYO1G, MYOM2, NACC1, NEFH, NKX2-2, NMUR2, NOTCH2NLB, NPM3, NPPB, NPPC, NUTM2B, OPN1LW,
OR10AG1, OR14J1, OR51I2, OR52K2, OSR2, OTOP2, OTUD6A, P2RX2, PBOV1, PBXIP1, PCDHGB3, PCK1, PCYOX1L, PGLYRP2, PGR, PI16, PLEKHG1, PLOD2, PNLDC1, POU2F3, PPP1R3G, PRAP1, PRPH, PRSS55, PSG1,
PTPRH, PTX3, PXDC1, QDPR, RAB9B, RABEP2, RAET1E, RARB, RNF183, RPS17, RTL9, S100A7, SAMD5, SEPTIN14, SEPTIN9, SFTPA1, SIGLEC7, SLC25A31, SLC39A5, SLC7A5, SLFN12L, SMARCD2, SMIM22, SMIM23, SP5,
SPATA25, SPATA3, SPDYE4, SPINK13, SPNS3, SRMS, SSB, SSUH2, STARD6, TAF1D, TBC1D7-LOC100130357, TBX3, TECTB, TEX36, THUMPD3, TIMM13, TM4SF5, TMEM156, TMEM184A, TMEM216, TMEM88, TPTE, TTC31, UBXN10, UCN,
USP2, VAX2, VTN, VWA3A, WFDC6, WFDC9, ZIK1, ZMYND10, ZNF366, ZNF486, ZNF492, ZNF804B, ZNHIT6

Silenced gene: ANKRD13D
